Gene list: Verapamil_MIA PaCa-2
Species: Homo sapiens
Database: Harmonizome dataset Tahoe Therapeutics Tahoe 100M Perturbation Atlas
Description: Verapamil perturbation in MIA PaCa-2 cell line (Tahoe Therapeutics)
Set type: drug perturbation
Association: gene-drug perturbation associations by differential expression of gene following drug perturbation
Measurement: gene expression by RNA-seq

Increased expression (100):
- ERRFI1 (ERBB receptor feedback inhibitor 1)
- PTMA (prothymosin alpha)
- TOP2A (DNA topoisomerase II alpha)
- HSP90AA1 (heat shock protein 90 alpha family class A member 1)
- NPM1 (nucleophosmin 1)
- HSP90AB1 (heat shock protein 90 alpha family class B member 1)
- EREG (epiregulin)
- SYNCRIP (synaptotagmin binding cytoplasmic RNA interacting protein)
- HSPA5 (heat shock protein family A (Hsp70) member 5)
- DYRK1A (dual specificity tyrosine phosphorylation regulated kinase 1A)
- PUM2 (pumilio RNA binding family member 2)
- NCKAP1 (NCK associated protein 1)
- CKAP5 (cytoskeleton associated protein 5)
- STAT1 (signal transducer and activator of transcription 1)
- ECT2 (epithelial cell transforming 2)
- CCNL1 (cyclin L1)
- ZNF292 (zinc finger protein 292)
- TPM3 (tropomyosin 3)
- BIRC2 (baculoviral IAP repeat containing 2)
- ADAM17 (ADAM metallopeptidase domain 17)
- RPS2 (ribosomal protein S2)
- ETNK1 (ethanolamine kinase 1)
- ARL6IP1 (ARL6 interacting reticulophagy regulator 1)
- NAMPT (nicotinamide phosphoribosyltransferase)
- NUP58 (nucleoporin 58)
- MLLT10 (MLLT10 histone lysine methyltransferase DOT1L cofactor)
- WAC (WW domain containing adaptor with coiled-coil)
- FXR1 (FMR1 autosomal homolog 1)
- RNF145 (ring finger protein 145)
- HIVEP3 (HIVEP zinc finger 3)
- ARRDC3 (arrestin domain containing 3)
- ENO1 (enolase 1)
- HNRNPA2B1 (heterogeneous nuclear ribonucleoprotein A2/B1)
- SQSTM1 (sequestosome 1)
- BCLAF1 (BCL2 associated transcription factor 1)
- YWHAE (tyrosine 3-monooxygenase/tryptophan 5-monooxygenase activation protein epsilon)
- CENPF (centromere protein F)
- FAR1 (fatty acyl-CoA reductase 1)
- KMT2C (lysine methyltransferase 2C)
- RPL3 (ribosomal protein L3)
- H1-0 (H1.0 linker histone)
- HELZ (helicase with zinc finger)
- QKI (QKI, KH domain containing RNA binding)
- PPP2R2A (protein phosphatase 2 regulatory subunit Balpha)
- NEK7 (NIMA related kinase 7)
- ILF3 (interleukin enhancer binding factor 3)
- SMC4 (structural maintenance of chromosomes 4)
- GCNT2 (glucosaminyl (N-acetyl) transferase 2 (I blood group))
- VCL (vinculin)
- USP9X (ubiquitin specific peptidase 9 X-linked)
- OGA (O-GlcNAcase)
- TRA2B (transformer 2 beta homolog)
- UBR5 (ubiquitin protein ligase E3 component n-recognin 5)
- PCBP2 (poly(rC) binding protein 2)
- CHD1 (chromodomain helicase DNA binding protein 1)
- PNISR (PNN interacting serine and arginine rich protein)
- WDR43 (WD repeat domain 43)
- CDC73 (cell division cycle 73)
- ARL5B (ARF like GTPase 5B)
- ANLN (anillin, actin binding protein)
- ACTR3 (actin related protein 3)
- CAPRIN2 (caprin family member 2)
- DNAJC5 (DnaJ heat shock protein family (Hsp40) member C5)
- FOSL1 (FOS like 1, AP-1 transcription factor subunit)
- GARS1 (glycyl-tRNA synthetase 1)
- SPAG9 (sperm associated antigen 9)
- FNIP1 (folliculin interacting protein 1)
- TOP1 (DNA topoisomerase I)
- HBS1L (HBS1 like translational GTPase)
- TPX2 (TPX2 microtubule nucleation factor)
- SREK1 (splicing regulatory glutamic acid and lysine rich protein 1)
- MBNL1 (muscleblind like splicing regulator 1)
- PER1 (period circadian regulator 1)
- HMGB2 (high mobility group box 2)
- SETD5 (SET domain containing 5)
- MARCHF6 (membrane associated ring-CH-type finger 6)
- TRA2A (transformer 2 alpha homolog)
- ANKRD36 (ankyrin repeat domain 36)
- MATR3 (matrin 3)
- MKI67 (marker of proliferation Ki-67)
- G3BP1 (G3BP stress granule assembly factor 1)
- HSPA8 (heat shock protein family A (Hsp70) member 8)
- POU2F1 (POU class 2 homeobox 1)
- RSRC2 (arginine and serine rich coiled-coil 2)
- MAPK1 (mitogen-activated protein kinase 1)
- VAPA (VAMP associated protein A)
- PDE8A (phosphodiesterase 8A)
- CAMTA1 (calmodulin binding transcription activator 1)
- PTBP2 (polypyrimidine tract binding protein 2)
- ZC3H11A (zinc finger CCCH-type containing 11A)
- ADGRG6 (adhesion G protein-coupled receptor G6)
- TFG (trafficking from ER to golgi regulator)
- UHRF2 (ubiquitin like with PHD and ring finger domains 2)
- RYK (receptor like tyrosine kinase)
- PAFAH1B1 (platelet activating factor acetylhydrolase 1b regulatory subunit 1)
- RTTN (rotatin)
- DDIT4 (DNA damage inducible transcript 4)
- TCEA1 (transcription elongation factor A1)
- UBA6 (ubiquitin like modifier activating enzyme 6)
- XPO1 (exportin 1)

Decreased expression (100):
- VIM (vimentin)
- GAPDH (glyceraldehyde-3-phosphate dehydrogenase)
- MT2A (metallothionein 2A)
- TP63 (tumor protein p63)
- TXNRD1 (thioredoxin reductase 1)
- SEMA3A (semaphorin 3A)
- TMSB10 (thymosin beta 10)
- PSD3 (pleckstrin and Sec7 domain containing 3)
- HSP90B1 (heat shock protein 90 beta family member 1)
- RPL35A (ribosomal protein L35a)
- CD44 (CD44 molecule (IN blood group))
- SCD (stearoyl-CoA desaturase)
- TM4SF1 (transmembrane 4 L six family member 1)
- IMMP2L (inner mitochondrial membrane peptidase subunit 2)
- SRGAP1 (SLIT-ROBO Rho GTPase activating protein 1)
- MT1X (metallothionein 1X)
- TMSB4X (thymosin beta 4 X-linked)
- LOC112694756 (uncharaterized LOC112694756)
- EGR1 (early growth response 1)
- EHBP1 (EH domain binding protein 1)
- TPT1 (tumor protein, translationally-controlled 1)
- MT1E (metallothionein 1E)
- ZDHHC14 (zDHHC palmitoyltransferase 14)
- SLC38A2 (solute carrier family 38 member 2)
- SMURF2 (SMAD specific E3 ubiquitin protein ligase 2)
- HMGA1 (high mobility group AT-hook 1)
- GPRC5A (G protein-coupled receptor class C group 5 member A)
- NFAT5 (nuclear factor of activated T cells 5)
- ASAP1 (ArfGAP with SH3 domain, ankyrin repeat and PH domain 1)
- PABPC1 (poly(A) binding protein cytoplasmic 1)
- HLA-B (major histocompatibility complex, class I, B)
- PHLDA1 (pleckstrin homology like domain family A member 1)
- HDAC9 (histone deacetylase 9)
- RUNX1 (RUNX family transcription factor 1)
- ZMYND8 (zinc finger MYND-type containing 8)
- PTPRF (protein tyrosine phosphatase receptor type F)
- CFAP299 (cilia and flagella associated protein 299)
- SEMA3C (semaphorin 3C)
- MYOF (myoferlin)
- FTL (ferritin light chain)
- BPTF (bromodomain PHD finger transcription factor)
- RPS6 (ribosomal protein S6)
- SERPINE1 (serpin family E member 1)
- NPAS2 (neuronal PAS domain protein 2)
- DLG1 (discs large MAGUK scaffold protein 1)
- ASAP2 (ArfGAP with SH3 domain, ankyrin repeat and PH domain 2)
- RPL31 (ribosomal protein L31)
- MACF1 (microtubule actin crosslinking factor 1)
- RPL23 (ribosomal protein L23)
- CMIP (c-Maf inducing protein)
- SDCCAG8 (SHH signaling and ciliogenesis regulator SDCCAG8)
- LDHA (lactate dehydrogenase A)
- SLC4A7 (solute carrier family 4 member 7)
- EPHA4 (EPH receptor A4)
- RAI1 (retinoic acid induced 1)
- PDE10A (phosphodiesterase 10A)
- CANX (calnexin)
- DNER (delta/notch like EGF repeat containing)
- RPLP1 (ribosomal protein lateral stalk subunit P1)
- RPL38 (ribosomal protein L38)
- CSMD3 (CUB and Sushi multiple domains 3)
- PATJ (PATJ crumbs cell polarity complex component)
- CADM2 (cell adhesion molecule 2)
- LOXL2 (lysyl oxidase like 2)
- ATP2B4 (ATPase plasma membrane Ca2+ transporting 4)
- RPL28 (ribosomal protein L28)
- RPLP0 (ribosomal protein lateral stalk subunit P0)
- RPS24 (ribosomal protein S24)
- VDAC1 (voltage dependent anion channel 1)
- SGK1 (serum/glucocorticoid regulated kinase 1)
- RASSF8 (Ras association domain family member 8)
- RPL8 (ribosomal protein L8)
- TSC22D1 (TSC22 domain family member 1)
- TNS3 (tensin 3)
- RPL36A (ribosomal protein L36a)
- LMAN1 (lectin, mannose binding 1)
- RPS13 (ribosomal protein S13)
- RPS23 (ribosomal protein S23)
- WWTR1 (WW domain containing transcription regulator 1)
- TRIO (trio Rho guanine nucleotide exchange factor)
- ASH1L (ASH1 like histone lysine methyltransferase)
- HERC4 (HECT and RLD domain containing E3 ubiquitin protein ligase 4)
- PRG2 (proteoglycan 2, pro eosinophil major basic protein)
- IL1RAPL1 (interleukin 1 receptor accessory protein like 1)
- CALR (calreticulin)
- DPYSL2 (dihydropyrimidinase like 2)
- USP34 (ubiquitin specific peptidase 34)
- OSMR (oncostatin M receptor)
- RPL7A (ribosomal protein L7a)
- RPS19 (ribosomal protein S19)
- MYC (MYC proto-oncogene, bHLH transcription factor)
- RIGI (RNA sensor RIG-I)
- PYGL (glycogen phosphorylase L)
- TBCA (tubulin folding cofactor A)
- ACTG1 (actin gamma 1)
- THSD4 (thrombospondin type 1 domain containing 4)
- SRRM2 (serine/arginine repetitive matrix 2)
- RPL26 (ribosomal protein L26)
- EIF4G3 (eukaryotic translation initiation factor 4 gamma 3)
- RPS8 (ribosomal protein S8)
